Organism: Homo sapiens
Source: Enrichr library LINCS L1000 Chem Pert
Set type: genes differentially expressed after treatment with a drug or compound
Resource: https://clue.io/

Up-regulated or higher (116):
EIF4B PYY PRCP ATXN2L CLN8 RNF39 NALF2 MAGOHB PCK2 AVEN DNAJC6 FUBP1 ZNF821 EPB41L3 STX1A GUF1 ZNF83 RNF34 CD7 ZRSR2 ADRB2 CDC14A ATP6V1D RMC1 AAK1
ITGB6 LILRB3 DNAH3 COL4A3 ADH5 PHKB PLEKHA6 DPF2 CENPN SRCAP ELF5 FBXL12 ST8SIA3 ZNRF4 C11orf71 ITGB5 AGO2 KCNMA1 KDM4B PLEKHA5 GAL3ST1 MSX1 LMO4 PLXNB2 CAPN10
PPFIBP2 HSPA8 B9D2 EPHX2 CHD8 MFNG BLOC1S1 CASP5 ZP2 NRP1 CCDC59 ALDH18A1 THRA HS2ST1 HESX1 SLC19A1 TMEM267 DHX38 UBE3C DDX52 BABAM2 CEP104 ARPP19 PRDM4 CBLL1
ERBB3 DIRAS3 AMPH DDRGK1 KAZALD1 LPCAT4 NUPR1 FOXN1 COMT IL17RC ZNF839 NXT1 NFIB ZNF329 ZNF84 CYP51A1 ZNF862 RBMS1 ZNF91 HUS1 PIN1P1 DHRS12 KCTD14 DNTTIP2 ZNF93
HNRNPA3 RASA1 ZPBP ZNF287 JADE2 PTGDR ZNHIT1 PTMA GNAQ RAB3GAP1 GNAI3 POLR1HASP GUCY1B1 GUCY1B2 NTRK2 LTA

Down-regulated or lower (49):
ABHD2, ACAA1, ACAN, ACKR1, ADCY2, ADGRE5, BBIP1, BBX, CCT8L2, CCZ1, CENPC, CHMP6, CNOT6, COMT, CRIPT, CTNNA1, DDR1, DLGAP1, DR1, EAF2, EED, EIF2B3, EML3, ENDOU, ENOPH1,
ERLIN1, FKBP4, GABRR2, GATA1, GTF3A, HBS1L, HCG4B, HNRNPH2, HROB, IGFBP1, KRT5, LLPH, MAN2B1, MPP3, NOTCH2, NPAT, NPR2, NPR3, NRIP2, PI3, RADX, RFX5, SH3BP5, TXNRD1

Gene list: CPC006 RMGI 6H-BRD-K15563106-177.6
